AA-20-DK54_1uM
Homo sapiens, Harmonizome dataset NIBR DRUG-seq U2OS MoA Box Gene Expression Profiles

Dose=1uM, Verapamil, Dopamine D2 Antagonists;Calcium Channel Blockers;L-Type Calcium Channel Blockers targeting CACNA1C, CACNA1S (Novartis, 2520)

Link: https://pubchem.ncbi.nlm.nih.gov/compound/2520
Set type: drug perturbation
Association: gene-drug perturbation associations by differential expression of gene following drug perturbation
Measurement: gene expression by RNA-seq

Increased expression (1):
RPLP2
